Gene list: CPC007 VCAP 6H-t5323840-10.0
Species: Homo sapiens
Database: Enrichr library LINCS L1000 Chem Pert
Set type: genes differentially expressed after treatment with a drug or compound
Resource: https://clue.io/

Up-regulated or higher (84):
AASS, ABCA4, ABL1, ADCYAP1, ADH5, ALDH3A2, ALDOB, AMT, AMZ2, ANK1, APOE, ARHGAP28, ARHGEF3, ATP6V0C, BATF, BCL2L14, BSPRY, C11ORF48, C5, CACNG4, CBFA2T2, CDC14A, CDHR1, CENPC, CNTN1,
COL1A1, CRKL, DBH, DCAF10, DDX28, DERA, DICER1, DNAJC6, DPT, EDA, EDDM3B, EPOR, ERLIN1, FOXC2, GPR107, GRK6, GRN, HCG4B, HIGD1B, HMOX2, HNF4G, HNRNPA3, HOMER2, HSP90B1, HSPH1,
ITGA2B, JPT2, JUN, LAP3, MELK, NOTCH1, NREP, NRG1, OR10H2, PDE4A, PHGDH, PLCE1, POU5F1P4, PTGDR, PTK2B, PTPN22, PTPRC, RBM15B, REG1CP, RITA1, SIRT3, SLC2A6, SMC1A, SUB1, SYNGR3,
TAF4, TLCD3A, TMEM258, TRIM13, UBE3B, XK, ZC3H7B, ZNF10, ZNF586

Down-regulated or lower (65):
- AASDHPPT (aminoadipate-semialdehyde dehydrogenase-phosphopantetheinyl transferase)
- ABHD2 (abhydrolase domain containing 2, acylglycerol lipase)
- ADO (2-aminoethanethiol dioxygenase)
- ADRA1A (adrenoceptor alpha 1A)
- AGRN (agrin)
- AHCYL2 (adenosylhomocysteinase like 2)
- AIF1 (allograft inflammatory factor 1)
- AKT1 (AKT serine/threonine kinase 1)
- ALDOA (aldolase, fructose-bisphosphate A)
- ANAPC5 (anaphase promoting complex subunit 5)
- AOX1 (aldehyde oxidase 1)
- ASPN (asporin)
- BAD (BCL2 associated agonist of cell death)
- BCAT1 (branched chain amino acid transaminase 1)
- BCLAF1 (BCL2 associated transcription factor 1)
- BMX (BMX non-receptor tyrosine kinase)
- CALM1 (calmodulin 1)
- CALU (calumenin)
- CAPG (capping actin protein, gelsolin like)
- CCDC144A (coiled-coil domain containing 144A)
- CD63 (CD63 molecule)
- CD80 (CD80 molecule)
- CD84 (CD84 molecule)
- CDKN2D (cyclin dependent kinase inhibitor 2D)
- CENPS (centromere protein S)
- CLEC1B (C-type lectin domain family 1 member B)
- COPB2 (coat protein complex I subunit beta 2)
- COX7C (cytochrome c oxidase subunit 7C)
- CRYZ (crystallin zeta)
- CTNNA1 (catenin alpha 1)
- DDR1 (discoidin domain receptor tyrosine kinase 1)
- DDX3X (DEAD-box helicase 3 X-linked)
- ENDOU (endonuclease, poly(U) specific)
- FBN2 (fibrillin 2)
- FBP2 (fructose-bisphosphatase 2)
- FERMT2 (FERM domain containing kindlin 2)
- GAPVD1 (GTPase activating protein and VPS9 domains 1)
- GCAT (glycine C-acetyltransferase)
- GFPT1 (glutamine--fructose-6-phosphate transaminase 1)
- GTF2E2 (general transcription factor IIE subunit 2)
- H2BC8 (H2B clustered histone 8)
- IDH3A (isocitrate dehydrogenase (NAD(+)) 3 catalytic subunit alpha)
- IFNA2 (interferon alpha 2)
- IL21R (interleukin 21 receptor)
- KAZALD1 (Kazal type serine peptidase inhibitor domain 1)
- KCNJ13 (potassium inwardly rectifying channel subfamily J member 13)
- KLHDC8A (kelch domain containing 8A)
- MAPKAPK2 (MAPK activated protein kinase 2)
- NIBAN1 (niban apoptosis regulator 1)
- NPEPL1 (aminopeptidase like 1)
- NUP210 (nucleoporin 210)
- PAFAH1B3 (platelet activating factor acetylhydrolase 1b catalytic subunit 3)
- PGM5 (phosphoglucomutase 5)
- PIN1 (peptidylprolyl cis/trans isomerase, NIMA-interacting 1)
- PKIG (cAMP-dependent protein kinase inhibitor gamma)
- PLCB3 (phospholipase C beta 3)
- PLS1 (plastin 1)
- RAB11B (RAB11B, member RAS oncogene family)
- RECK (reversion inducing cysteine rich protein with kazal motifs)
- REEP5 (receptor accessory protein 5)
- SMNDC1 (survival motor neuron domain containing 1)
- STAT5B (signal transducer and activator of transcription 5B)
- TALDO1 (transaldolase 1)
- TMCO1 (transmembrane and coiled-coil domains 1)
- ZNF451 (zinc finger protein 451)
